# CPC006 SW948 6H-BRD-A31107743-0.09

Organism: Homo sapiens
Source: Enrichr library LINCS L1000 Chem Pert
Set type: genes differentially expressed after treatment with a drug or compound
Resource: https://clue.io/

Up-regulated or higher (54):
KIRREL1, SCYL3, KRT31, RERE, PDLIM1, ADH5, ZNHIT6, AASS, KLHDC2, GPX3, AKR1C2, ZNF79, DLEC1, DNMT3L, SNCA, UTP14A, DCAF10, APEH, ZNF787, C5, DIO3, NPAS1, FBXL12, ZNF821, PRKAG2,
JUN, TCERG1, ZNHIT3, DAAM2, PKP3, CCL25, COQ8A, SDHAF3, LGI1, ASMT, ZNF783, TRIM13, PLS1, COLGALT2, HUS1, NPHS1, RPA2, ZNHIT2, FSCN1, GCFC2, CCDC144A, GYG1, MAN2B1, DARS1, MSX1,
CHEK1, VWA7, NPAS2, MVB12B

Down-regulated or lower (57):
ACKR4, ACOT7, ADAM28, AKR1C3, ALDH18A1, ANXA11, AQP1, ARID5B, ARPC3, ASAH1, ATP5MJ, BBIP1, BIN3-IT1, BZW1, C6orf62, CALHM2, CALY, CAST, CENPC, CERS4, CHL1, CLDN7, CNTNAP1, CPNE6, CXCL2,
DDX3X, DHDDS, DTNB, DYNLL1, EED, EMC7, EML3, EPHX2, ESRRA, FAM135A, FMO3, GPATCH8, HFE, HNRNPL, HSPH1, IER3, IGHM, IQGAP1, LHCGR, LOXL3, MAPKAPK2, MELK, MISP, NALF2, PAK6,
PHKB, POP4, PRKACA, RPL39L, SOX11, XBP1, ZNF593
